# CAVIN1

Organism: Homo sapiens
Source: Harmonizome dataset LINCS L1000 CMAP CRISPR Knockout Consensus Signatures
Set type: gene perturbation
Association: gene-gene associations by differential expression of gene A following perturbation of gene B
Measurement: gene expression by L1000 assay

Increased expression (250):
ATF3, AKAP8, CRYAB, CHAC1, TPM4, CXCL8, RTN2, IFI27, DHRS2, HSPB8, SLC2A5, GBP2, ASS1, SCGB2A1, ADM, IL32, TNNT1, LMO2, SGK1, SLN, NRCAM, SERPINB1, PEG3, ACKR3, CA2,
ABLIM1, IKBKE, LGALS3BP, PTHLH, CALB1, COG7, MVP, TRIM22, TNNC1, MFAP5, GATA6, ACTA1, RAB11FIP1, ISG20, ANXA1, METRN, FABP7, C3, MAFF, PODXL, TNFAIP3, LY96, PDZK1IP1, IFIT3, S100P,
BEX4, IL15, LCN2, HSPA1A, PLAUR, MYBPC1, TTN, SERPINB2, KLHL41, S100A10, DOK5, VNN1, NDFIP1, PTGER4, SRPX2, PTK2, RUNX1, TNFAIP6, CITED2, PI3, GAP43, SPTAN1, ISG15, ANK2, SLC2A10,
PXDN, RGCC, TCN1, RND3, MYL1, GAS1, CLTB, CFB, SPRR3, SAMD4A, SOD2, BCAT1, SPRED2, SMPX, ARMCX1, NAT1, ACTG2, GPRC5A, SNAPC1, ELF1, MICB, QPRT, ZC3H12A, MEG3, FNDC3B,
NEU1, CEACAM5, RAB29, STK17A, PAPSS2, COL11A1, LXN, OPTN, EGR3, TFF1, B3GNT2, ADAMTS5, CSRP3, PELI1, IFI16, PTPRG, MYOF, FLT3, GUCY2C, ERBB4, CRIP1, PPP1R15A, GALNT6, PDZD2, ASPA,
GBP1, FUT8, C1S, BST2, MB, RAPGEF2, SCG5, ZYX, GABARAPL1, IFIT1, RET, HMOX1, CEMIP, YPEL5, RSL1D1, AGT, HBEGF, MYOZ2, CKM, IFITM1, TENT5A, MYO1C, RBM34, ARMCX3, MYOT,
SPINK2, TNNI1, CD55, LMCD1, EEF1A2, ADAM10, FOXO1, ZNF426, PPA1, TFRC, MYL2, CASP10, TSPAN3, PKP2, CARHSP1, TRAF3IP2, PSAP, CXCL1, RIPK2, ARHGEF3, ADA, COQ10B, KLK10, CNR1, KCNJ16,
CDKN1A, ECM1, KRT13, PMAIP1, COL5A2, PLIN3, KLF4, CHEK2, ZNF91, MAP1LC3B, S100A7, TMEM47, HSPA5, MEN1, DUSP5, SCGB2A2, THBS2, IL6, ANGPT1, FOLR1, KLHDC8A, MCL1, TAGLN, ZFPM2, PROM1,
ZFP36, STOM, PUDP, SCRG1, CD200, GCH1, PAM, CCNG1, EEIG1, SNHG14, LSM5, BCL6, CHRNA1, PRRG1, H2AC6, MAP3K7CL, SLC2A3, ANXA2P2, EVI2A, GRAMD2B, TOB2, RSAD2, COX7A1, KLF2, TRIM36,
ZEB1, SST, COL15A1, DLK1, FABP5, MKNK2, HSPA8, TNFSF10, SLC38A2, SPRY2, FOSL2, ITM2A, JUNB, DIO1, PPP2R3A, DNAJA3, PITX1, OLFML2A, EGR2, SLC35G2, EDN3, CALR, DRAM1, RNF114, TFPI

Decreased expression (249):
RRAGA, NFATC3, TPSAB1, SNCA, FGFR3, GLOD4, OLFM4, FASN, CHKB, SIRT3, AKR7A2, DCXR, SLIT2, PPP3CA, CDC42EP3, HMGB1, LEF1, RAPSN, PCP4, CYP1B1, TSPAN4, PMEL, QPCT, FIS1, RAB38,
EIF2AK2, AGR2, LOXL1, KLK2, NEK2, MYBL1, TAF15, DDAH1, JCHAIN, NBL1, BGN, RXRA, DSP, ZBTB18, DEGS1, CPS1, IGFBP1, DCT, GNA11, GGA1, POLR2L, SFTPA2, MAOA, GAPDH, TBCD,
RERE, AKR1C3, BANK1, FUCA1, CROCCP2, EPCAM, TACC3, PLA1A, CDC20, SERPINE2, NMU, DVL1, NUMA1, HMGB3, VCAM1, CD9, AEBP1, SPOCK1, MIOS, S100A2, NXN, PFKL, PRKCZ, APMAP, BASP1,
TWIST1, HLA-DMB, NAV2, IPO9, CAMKK2, GSTA4, GPSM2, FOXM1, GCLC, PRRC2A, STK39, ESRP2, NSD2, TNK2, TMEM106C, KIF20A, MAD1L1, MCOLN1, CCNB2, RPS4Y1, KANK2, INPP5A, RNF43, GRB14, ELOVL6,
NPY, DHCR24, BCHE, SLC37A4, PTMS, LMO3, FARP1, ADSL, FAAH, PCDH9, INTS1, KCNN2, CNN3, TTC3, RPA3, CNNM3, APLP2, EPHX1, MCM7, PLCB3, H1-0, ENO2, ZMIZ2, ALDH3A2, KIF18B,
SKIC2, CASP2, AKR7A3, DLGAP5, NUDT1, PILRB, KLK3, SLC25A1, TRMT5, ELOVL5, CCL18, LDOC1, PSRC1, CENPF, TBC1D16, LRFN4, CCL19, ALDH2, MICAL2, AKR1C1, MEPCE, CLK2, MYO5C, CIT, STEAP1,
OTUD3, LBR, COPS7A, PAPSS1, SFTPB, SERPINA7, PGD, TMSB15A, PCLO, TYR, ACACA, GNAI1, IGFBP2, ODC1, TNS1, PEX10, RAB20, SERPINF2, ID1, CTSZ, NAXD, TNFRSF14, PRKCB, ELN, TRMT112,
NOTCH2, TGFBI, MTCH2, CCL21, WWOX, EHMT2, ARG1, BLNK, EREG, PDGFC, CHMP6, GNAS, CD209, CCNF, MOXD1, COCH, SSRP1, MLPH, CD79A, AP2S1, PON3, SLC27A5, GNB2, IFT122, PCGF2,
PFN2, HPN, FBLN1, ACSL3, MPST, UPF3A, DCLK1, PNN, CYP4F3, ALOX5, JAG2, NAPA, FOLH1B, NADK, CIAO3, PNKP, NUDC, CDH1, PRPF8, RRS1, EPHB2, PCCA, SNRNP200, USP7, HIP1R,
HMGN2, PPP4R1, TARDBP, SSX2IP, CRYL1, CST6, POLE, NSUN5P1, NDC80, FAM13A, ACSL1, INSIG1, RACGAP1, RORA, FAM53B, IKZF1, MARCO, WNT5B, CNPY3, AMT, PAN2, SREBF1, DBF4, ZSWIM8

Link: https://ncbi.nlm.nih.gov/gene/284119
